Gene set: flufenamic acid-2267
Species: Homo sapiens
Database: Harmonizome dataset CMAP Signatures of Differentially Expressed Genes for Small Molecules
Set type: small molecule perturbation
Association: gene-small molecule associations by differential expression of gene following small molecule perturbation
Measurement: gene expression by microarray

Increased expression (100):
KIR2DL1, BCL2L10, RBM17, ABCB9, ASAP3, APOH, GPLD1, NR6A1, NRL, TRPC6, CTSO, FGFR1, CFLAR, TBX5, HFE, H3C1, ATN1, ITGAM, ACACB, ONECUT2, COMT, SIPA1L3, SOX10, ITPR1, TMEM63A,
CAMK2B, CARD10, ITGB3, DICER1, ERN2, NUDCD3, IKBKB, KIF24, SYDE1, AQP3, KCNMA1, GPR137, MED18, TPMT, L3MBTL1, AAGAB, TMT1A, GM2A, SPOCK3, TJAP1, IQSEC2, CT62, RBM12B, KMT2A, ITIH2,
FEZ1, ADAMTS5, CFAP70, RHEB, NR1I2, MEF2C, CALCR, SYNDIG1, EFNB3, DOCK10, CYP2A6, NF1, RAD54L2, CPLANE1, KIF25, MID1, RMND5A, LTBP4, PDE10A, PRG3, IL17RC, PPARD, SNRK, MTHFR, S100A8,
CD74, MAPK8, HEXIM1, SFTPB, CASP2, EHD2, POPDC3, CNTN5, TMCC2, RPS4Y1, TUBA3C, NEK1, LRRFIP1, CFHR2, UBA7, MEF2D, ADGRA2, RND2, LYZL6, RUNX1, POFUT1, VPS13B, BDKRB2, CYP4F12, ST3GAL2

Decreased expression (96):
ABCA7, ABHD17B, AKR1B1, ARID3B, BCAS1, BFSP1, CAMK4, CATSPERZ, CCDC121, CHRNA9, CLSPN, DHX35, DYRK3, DZANK1, EGFL7, ERCC6, ETNK2, F2R, F3, FAM186A, FBXL7, FKBP10, FOXI1, GABRR2, GCNT2,
GNG4, GPX2, GSTM2, H2AC13, H2AC14, H2BC17, HPN, IDI2-AS1, INPP1, IRF2BP1, ITGA3, ITPKB, KCNK12, KLHDC8A, KRT24, LAMP3, LAX1, LIF, LINC00597, LRP5, MBOAT2, MCC, MEFV, MPP3, MRPL44,
MT1H, NOD1, NPM3, NRSN2, OR12D2, PLA2G15, PLCD1, PPP4R3B, PTPRCAP, RABL3, RCBTB2, RFPL1S, RIN2, S100A9, SH3TC1, SKI, SLC12A7, SLC30A3, SLC35C1, SLC5A5, SLPI, SMG1, SNTA1, STMN3, SUN2,
TBKBP1, TEAD3, TFF2, TLN1, TMEM242, TMEM53, TOM1, TPK1, TRAPPC14, TRPV1, UNC93B1, VASH2, YY2, ZBTB22, ZBTB33, ZBTB44, ZDHHC14, ZNF10, ZNF428, ZNF442, ZNF747
